Gene list: DARS2
Species: Homo sapiens
Database: Harmonizome dataset CM4AI KOLF21J CRISPRi Gene Perturbation Atlas
Description: aspartyl-tRNA synthetase 2, mitochondrial. The protein encoded by this gene belongs to the class-II aminoacyl-tRNA synthetase family. It is a mitochondrial enzyme that specifically aminoacylates aspartyl-tRNA. Mutations in this gene are associated with leukoencephalopathy with brainstem and spinal cord involvement and lactate elevation (LBSL). [provided by RefSeq, Nov 2009] (NCBI Entrez Gene Database, 55157)
Set type: gene perturbation
Association: gene-gene perturbation associations by differential expression of gene A following perturbation of gene B
Measurement: gene expression by RNA-seq

Increased expression (245):
FAM167A, ELSPBP1, SHC2, MTTP, KCNJ9, PAX3, SLC15A5, LILRB4, RSPO3, SLC30A2, CIITA, SLC23A3, PEAR1, TCHH, ADAMTS9, RXFP1, LRRTM2, LRRTM1, CAMP, OR2A42, OR1A1, WNT3A, DGAT2L6, TMEM151A, CNTNAP4,
SLC39A4, C11orf87, THRSP, TREML2, CYP26A1, PTGS1, CPLX4, THSD1, SPX, MPP4, PRR29, HARBI1, SPAG8, FGF9, LRRC61, SPINK13, TRPV6, CA4, ADAMTSL5, GADL1, SNPH, PTGER3, NLRP10, KCNE1, OCSTAMP,
MAGED4, COPZ2, RNASE9, CARD18, LOC124906892, LRRN4CL, LTB, IL16, TACR2, NPFF, SLC12A1, OR2L2, SH3TC1, SCIMP, TLR8, OLAH, REP15, IMPG1, CSNK2A2IP, C20orf204, GARIN1A, CALHM5, NIBAN3, BGN, GPR35,
PLCZ1, TMEM40, SRPK3, FCMR, GOLGA6L4, CHRD, CLDN9, OVGP1, KLHL35, GPR6, CFHR5, HRH4, FOXQ1, IL4I1, COL20A1, CFAP74, IL11RA, CEMP1, ACR, SLC22A14, ARL5C, GGT5, PRB4, MTNR1B, PCDHA7,
ATP13A5, OR2A7, DNMT3L, FAM3D, TBX21, RAET1E, NR1H4, DHRS9, FBXO39, AQP9, QNG1, ANKRD63, TPSG1, KLF2, KAZALD1, WFDC6, AKNAD1, PAGE4, ENTPD2, LMOD3, FATE1, DQX1, ZNF366, SPTBN5, FNDC9,
AKR1B15, KRTAP5-11, GAGE10, NIM1K, CLIC5, RGS11, DYDC1, TESPA1, ALOXE3, BCO1, C20orf144, EFCC1, LY6G6D, KLHDC1, OPTC, GBX2, CXorf58, LIF, ZNF835, GOLGA8N, GALNTL5, GSDMC, CLEC1A, RAB27B, KLK3,
MSR1, ITGB2, NT5DC4, VAV1, HSD11B1, PLCD4, CD27, TCAP, TMPPE, FLRT3, CFP, RNF224, ASCL5, GDAP1L1, TRHR, MMP12, FGF16, TMEM86B, NAT16, SSX3, FRMPD2, ANKRD2, SLCO1C1, OR14A2, PTPN7,
LOXL4, PXT1, SLC34A1, ECE2, NAV2, TOPAZ1, DBH, CLEC2A, ANKRD33, CD226, IRX5, SCN3A, ABCA13, IRX4, DDIT3, PLXDC1, BARX1, CMKLR1, ARRB1, FSBP, SEC14L4, ZNF428, DTD1, LRPAP1, APBA1,
SSBP4, ZNF619, GALR3, IL1R1, MBD5, PARPBP, ACADL, ZNF189, USP18, WASF2, SS18L2, STAR, TMIE, YTHDC1, GABRA2, RBM20, MIXL1, ZNF383, LARP4B, ASB1, COL13A1, NONO, KHDC4, GFOD1, TMEM117,
USP7, SAAL1, ZNF180, MAPK1IP1L, DDX20, SYTL1, RAD21, SUGP2, ARMC10, BAHD1, LRIG3, WDR49, MMAB, GALNT11, EMC2, PACSIN2, ACTR1A, DOLK, PDGFRL, FOXO1

Decreased expression (116):
- RAG1 (recombination activating 1)
- VAMP2 (vesicle associated membrane protein 2)
- DRP2 (dystrophin related protein 2)
- LCN12 (lipocalin 12)
- CRYGN (crystallin gamma N)
- CFAP53 (cilia and flagella associated protein 53)
- STEAP1 (STEAP family member 1)
- ICAM1 (intercellular adhesion molecule 1)
- FRMPD1 (FERM and PDZ domain containing 1)
- PSMA8 (proteasome 20S subunit alpha 8)
- TICAM2 (TIR domain containing adaptor molecule 2)
- KCNJ11 (potassium inwardly rectifying channel subfamily J member 11)
- EPX (eosinophil peroxidase)
- C5AR1 (complement C5a receptor 1)
- FZD8 (frizzled class receptor 8)
- SPINT3 (serine peptidase inhibitor, Kunitz type 3)
- FCRL5 (Fc receptor like 5)
- MYZAP (myocardial zonula adherens protein)
- GATA4 (GATA binding protein 4)
- DLK2 (delta like non-canonical Notch ligand 2)
- IRF4 (interferon regulatory factor 4)
- DPF3 (double PHD fingers 3)
- DNAJC4 (DnaJ heat shock protein family (Hsp40) member C4)
- ZNF582 (zinc finger protein 582)
- PTX3 (pentraxin 3)
- CD1D (CD1d molecule)
- SYBU (syntabulin)
- UNC13C (unc-13 homolog C)
- SGPP2 (sphingosine-1-phosphate phosphatase 2)
- AADACL3 (arylacetamide deacetylase like 3)
- TNFSF13 (TNF superfamily member 13)
- SPATA32 (spermatogenesis associated 32)
- GNG3 (G protein subunit gamma 3)
- GABRD (gamma-aminobutyric acid type A receptor subunit delta)
- CHRNA9 (cholinergic receptor nicotinic alpha 9 subunit)
- LCT (lactase)
- CAGE1 (cancer antigen 1)
- HSD17B1 (hydroxysteroid 17-beta dehydrogenase 1)
- CBX8 (chromobox 8)
- FBP2 (fructose-bisphosphatase 2)
- ZNF547 (zinc finger protein 547)
- C6orf163 (chromosome 6 open reading frame 163)
- MOB3C (MOB kinase activator 3C)
- CDHR4 (cadherin related family member 4)
- ACE (angiotensin I converting enzyme)
- BMX (BMX non-receptor tyrosine kinase)
- HLA-DQB1 (major histocompatibility complex, class II, DQ beta 1)
- CISH (cytokine inducible SH2 containing protein)
- GFI1B (growth factor independent 1B transcriptional repressor)
- MOG (myelin oligodendrocyte glycoprotein)
- NINJ2 (ninjurin 2)
- ACIN1 (apoptotic chromatin condensation inducer 1)
- TRPM7 (transient receptor potential cation channel subfamily M member 7)
- EPC2 (enhancer of polycomb 2)
- CD82 (CD82 molecule)
- SYNE1 (spectrin repeat containing nuclear envelope protein 1)
- H2BC18 (H2B clustered histone 18)
- BACE1 (beta-secretase 1)
- ZNF516 (zinc finger protein 516)
- SF3B5 (splicing factor 3b subunit 5)
- CEACAM1 (CEA cell adhesion molecule 1)
- FBXO21 (F-box protein 21)
- FBXL18 (F-box and leucine rich repeat protein 18)
- ASTN1 (astrotactin 1)
- ALG8 (ALG8 alpha-1,3-glucosyltransferase)
- STX8 (syntaxin 8)
- ZC3H13 (zinc finger CCCH-type containing 13)
- CIBAR1 (CBY1 interacting BAR domain containing 1)
- SNAP25 (synaptosome associated protein 25)
- HEYL (hes related family bHLH transcription factor with YRPW motif like)
- ZNF517 (zinc finger protein 517)
- RASD2 (RASD family member 2)
- SERTAD4 (SERTA domain containing 4)
- PARP9 (poly(ADP-ribose) polymerase family member 9)
- KCNE3 (potassium voltage-gated channel subfamily E regulatory subunit 3)
- LGR5 (leucine rich repeat containing G protein-coupled receptor 5)
- TRMT10A (tRNA methyltransferase 10A)
- PRUNE1 (prune exopolyphosphatase 1)
- ZNF334 (zinc finger protein 334)
- MGST2 (microsomal glutathione S-transferase 2)
- HAUS2 (HAUS augmin like complex subunit 2)
- COG3 (component of oligomeric golgi complex 3)
- CD37 (CD37 molecule)
- FNBP1L (formin binding protein 1 like)
- CRABP1 (cellular retinoic acid binding protein 1)
- HELZ (helicase with zinc finger)
- MRPL49 (mitochondrial ribosomal protein L49)
- ZNF763 (zinc finger protein 763)
- ATCAY (ATCAY kinesin light chain interacting caytaxin)
- TSPAN4 (tetraspanin 4)
- SUMF2 (sulfatase modifying factor 2)
- ARF4 (ARF GTPase 4)
- RNLS (renalase, FAD dependent amine oxidase)
- ZC3HAV1L (ZC3HAV1 like)
- ANKRD11 (ankyrin repeat domain 11)
- FAIM (Fas apoptotic inhibitory molecule)
- SEL1L (SEL1L adaptor subunit of SYVN1 ubiquitin ligase)
- ZWILCH (zwilch kinetochore protein)
- MT1G (metallothionein 1G)
- SYN2 (synapsin II)
- FZD2 (frizzled class receptor 2)
- EHMT2 (euchromatic histone lysine methyltransferase 2)
- METTL6 (methyltransferase 6, tRNA N3-cytidine)
- RPS11 (ribosomal protein S11)
- TEK (TEK receptor tyrosine kinase)
- FSIP1 (fibrous sheath interacting protein 1)
- SETD2 (SET domain containing 2, histone lysine methyltransferase)
- GPR27 (G protein-coupled receptor 27)
- AFG2A (AAA ATPase AFG2A)
- CSTF2T (cleavage stimulation factor subunit 2 tau variant)
- NEXMIF (neurite extension and migration factor)
- GRHPR (glyoxylate and hydroxypyruvate reductase)
- KLF3 (KLF transcription factor 3)
- ZNF263 (zinc finger protein 263)
- NAGPA (N-acetylglucosamine-1-phosphodiester alpha-N-acetylglucosaminidase)
- PTRH2 (peptidyl-tRNA hydrolase 2)
